Organism: Homo sapiens
Source: Harmonizome dataset CMAP Signatures of Differentially Expressed Genes for Small Molecules
Set type: small molecule perturbation
Association: gene-small molecule associations by differential expression of gene following small molecule perturbation
Measurement: gene expression by microarray

Increased expression (99):
ACADS, ACTN2, ADGRE2, AFF2, AGO4, AKR1C2, ANKFY1, APBB3, APOM, ARHGDIB, ARTN, ATP6V0A2, ATP6V1B1, B3GNT3, BATF3, BCL2, CACNA2D1, CASP10, CAVIN1, CD40, CDC25A, CHRNA9, CLPS, CNKSR2, COL4A1,
CRHR2, CSPP1, CUL4B, CUZD1, DCAF11, DGAT1, EFNA3, EFNB3, ELAC2, ELOA2, EPM2A, FAS, FASTKD4, FBXW10B, FPR1, GALC, GMPR, GNG13, GREB1, GSTCD, GZMK, HLA-DRB6, HPGDS, IPO8, KCNN1,
KMO, KRIT1, LMF2, MAP2K2, MAP4K2, MBD3, MPL, MRTFA, MST1R, MTA1, MTRF1L, NPR3, NSD2, NUDCD3, PAFAH2, PARD6B, PAX2, PBX2, PI4K2A, PML, PPIL2, PPP1R37, PREX2, PRR4, RABEP1,
RARG, REM1, ROCK2, SAFB, SBF1, SLC30A3, SLC35C1, SRC, SYNDIG1, SYNE1, TAOK1, TBC1D19, TLN1, TMPRSS2, TPMT, TRBC1, TRMT1, WIPI2, ZFP36L1, ZFPL1, ZNF134, ZNF224, ZNF34, ZZEF1

Decreased expression (98):
- ABLIM3 (actin binding LIM protein family member 3)
- ACYP2 (acylphosphatase 2)
- AFAP1 (actin filament associated protein 1)
- ALG12 (ALG12 alpha-1,6-mannosyltransferase)
- ARHGAP11A (Rho GTPase activating protein 11A)
- ARHGAP24 (Rho GTPase activating protein 24)
- ARHGAP4 (Rho GTPase activating protein 4)
- B3GALT4 (beta-1,3-galactosyltransferase 4)
- BCAS1 (brain enriched myelin associated protein 1)
- C1orf105 (chromosome 1 open reading frame 105)
- C5AR2 (complement C5a receptor 2)
- C8ORF60
- C9orf40 (chromosome 9 open reading frame 40)
- CCDC25 (coiled-coil domain containing 25)
- CCNO (cyclin O)
- CCZ1B (CCZ1B vacuolar protein trafficking and biogenesis associated)
- CEL (carboxyl ester lipase)
- CENPQ (centromere protein Q)
- CGREF1 (cell growth regulator with EF-hand domain 1)
- CHCHD3 (coiled-coil-helix-coiled-coil-helix domain containing 3)
- CHST8 (carbohydrate sulfotransferase 8)
- CNKSR1 (connector enhancer of kinase suppressor of Ras 1)
- CNN2 (calponin 2)
- CUL9 (cullin 9)
- DACH1 (dachshund family transcription factor 1)
- DAPP1 (dual adaptor of phosphotyrosine and 3-phosphoinositides 1)
- DDX54 (DEAD-box helicase 54)
- DNM1 (dynamin 1)
- DSPP (dentin sialophosphoprotein)
- EHHADH (enoyl-CoA hydratase and 3-hydroxyacyl CoA dehydrogenase)
- EMID1 (EMI domain containing 1)
- GADD45G (growth arrest and DNA damage inducible gamma)
- GBF1 (golgi brefeldin A resistant guanine nucleotide exchange factor 1)
- GPR3 (G protein-coupled receptor 3)
- GTF2A1 (general transcription factor IIA subunit 1)
- H1-0 (H1.0 linker histone)
- HCFC1 (host cell factor C1)
- HIVEP3 (HIVEP zinc finger 3)
- IL4R (interleukin 4 receptor)
- IRX4 (iroquois homeobox 4)
- ITGA3 (integrin subunit alpha 3)
- KCNF1 (potassium voltage-gated channel modifier subfamily F member 1)
- KCNN4 (potassium calcium-activated channel subfamily N member 4)
- KCNS1 (potassium voltage-gated channel modifier subfamily S member 1)
- KDM8 (lysine demethylase 8 (putative))
- KIF13B (kinesin family member 13B)
- KLHL12 (kelch like family member 12)
- KLHL25 (kelch like family member 25)
- LAMA3 (laminin subunit alpha 3)
- LENEP (lens epithelial protein)
- LMO2 (LIM domain only 2)
- LOC390998
- LOC729164
- LOXL3 (lysyl oxidase like 3)
- LYRM9 (LYR motif containing 9)
- MAP1S (microtubule associated protein 1S)
- MED9 (mediator complex subunit 9)
- MPI (mannose phosphate isomerase)
- MTSS2 (MTSS I-BAR domain containing 2)
- MUC3A (mucin 3A, cell surface associated)
- NRGN (neurogranin)
- PADI1 (peptidyl arginine deiminase 1)
- PAIP2B (poly(A) binding protein interacting protein 2B)
- PARP16 (poly(ADP-ribose) polymerase family member 16)
- PCDHB3 (protocadherin beta 3)
- PDE6B (phosphodiesterase 6B)
- PLD2 (phospholipase D2)
- PRF1 (perforin 1)
- PRKX (protein kinase cAMP-dependent X-linked catalytic subunit)
- PRSS53 (serine protease 53)
- RAB11FIP5 (RAB11 family interacting protein 5)
- RANGRF (RAN guanine nucleotide release factor)
- RARS1 (arginyl-tRNA synthetase 1)
- RCN1 (reticulocalbin 1)
- RHBG (Rh family B glycoprotein)
- SAYSD1 (SAYSVFN motif domain containing 1)
- SCAMP3 (secretory carrier membrane protein 3)
- SCN10A (sodium voltage-gated channel alpha subunit 10)
- SDC3 (syndecan 3)
- SECTM1 (secreted and transmembrane 1)
- SGCG (sarcoglycan gamma)
- SH2D4A (SH2 domain containing 4A)
- SMPD2 (sphingomyelin phosphodiesterase 2)
- SPINK5 (serine peptidase inhibitor Kazal type 5)
- STEAP4 (STEAP4 metalloreductase)
- TAP1 (transporter 1, ATP binding cassette subfamily B member)
- TCTN1 (tectonic family member 1)
- TET3 (tet methylcytosine dioxygenase 3)
- TICAM1 (TIR domain containing adaptor molecule 1)
- TIGD6 (tigger transposable element derived 6)
- TMEM53 (transmembrane protein 53)
- TNFRSF11A (TNF receptor superfamily member 11a)
- TTLL1 (TTL family tubulin polyglutamylase complex subunit L1)
- VCPIP1 (valosin containing protein interacting protein 1)
- ZNF16 (zinc finger protein 16)
- ZNF573 (zinc finger protein 573)
- ZNF586 (zinc finger protein 586)
- ZNF611 (zinc finger protein 611)

Set: Prestwick-981-6504
